BRD-A02481876_Importazole_HT115_6.0_h_60.0_um
Homo sapiens, Harmonizome dataset LINCS L1000 CMAP Signatures of Differentially Expressed Genes for Small Molecules

Set type: small molecule perturbation
Association: gene-small molecule associations by differential expression of gene following small molecule perturbation
Measurement: gene expression by L1000 assay

Increased expression (141):
G0S2 NUP85 PLK2 KLF9 ST6GALNAC5 FOSL1 RPS4Y1 AZGP1 VEGFA FOS NR1H2 BHLHE41 SOX4 NEB CLEC2B PDE4B OLFML2A CFD CDH13 SEMA6A RGCC PDLIM3 DCN FHL1 MYOF
VIM PPP1R13B TIMP1 1060P11.3 NEFH SNAI2 MSMB GPR183 SULF1 NOX4 GREM1 TRIB1 DPP4 PCP4 BMP2 FABP4 HBB DBI RTN2 DYRK3 GADD45A STC1 CASP10 TFAP2A LY96
CITED2 ZFPM2 IRF1 CPE STIMATE GABRP CAV1 RGS2 NIBAN1 LPAR6 HCAR3 ANXA10 KRT7 PLCL1 VTCN1 ZNF331 MSLN KCNJ16 SOCS2 SFTPA2 NKX2-1 JCHAIN DUSP4 IGHD SRGN
MYBPC2 CEP15 SPARC GADD45B PLAU VAMP1 TBXA2R KRT18 GSTM3 CADM1 PTGER4 HSPA6 DUSP5 NID1 POSTN RTN1 TMEM158 SPOCK1 ALOX5 SLC38A1 PARP8 EGR2 ORC1 IGFBP5 MEIS2
ANXA1 SCUBE2 TACSTD2 S100P EPAS1 CD38 PMAIP1 TRIB3 DEPTOR ARHGAP29 NID2 PLN SGK1 ATF3 ID4 FZD1 INHBA PPP1R15A MAFF MB FSD1 CDKN1A PPP1R3C SH2B3 BTG2
NR4A3 ADM CD93 HSD17B6 PPARG DDIT4 GPNMB ARL4C IER3 DPYSL3 RGS5 KDM5D ARMCX1 NR4A2 GATA3 THBS2

Decreased expression (77):
TCF4, ACSL5, MSX1, ME1, S100A9, OPA1, KRT10, TSPAN3, ITGA6, S100A2, CCNA2, TLE1, ZBTB38, CLCN3, JARID2, SPINK5, METRN, DEFB1, GALNT1, FOLR1, LBR, ALDH1A1, MBP, SMC1A, MYO6,
CA12, ZC3H13, PARL, MARCKS, SELENOP, MECOM, EPHB2, ECI2, KCTD12, FCGRT, PLK1, ATP6V1D, RAMP1, CD59, CEMIP2, MED6, CXCL14, TBL1XR1, S100A7, TGFBR2, LTBP1, ARL6IP5, ATP6V1B2, RCN2, PRDX1,
THBS1, PCCA, AKR1C3, ASCC3, TNC, HDGFL3, PI3, EHBP1, KIDINS220, MYH10, ENPP2, XIST, SCNN1A, ASXL2, CRYL1, MBNL1, ZMYND8, PTGDS, B3GNT1, BST2, TUBB2B, CPNE1, CTR9, DCPH1, PDCD6,
HLTF, BPHL
